Gene list: LJP006 HEPG2 24H-WYE-125132-0.37
Species: Homo sapiens
Database: Enrichr library LINCS L1000 Chem Pert
Set type: genes differentially expressed after treatment with a drug or compound
Resource: https://clue.io/

Up-regulated or higher (48):
- CST3 (cystatin C)
- SPATA20 (spermatogenesis associated 20)
- TRAM2 (translocation associated membrane protein 2)
- WDR45 (WD repeat domain 45)
- BCAS1 (brain enriched myelin associated protein 1)
- CXCL8 (C-X-C motif chemokine ligand 8)
- INPP1 (inositol polyphosphate-1-phosphatase)
- GSN (gelsolin)
- ENTPD4 (ectonucleoside triphosphate diphosphohydrolase 4)
- LXN (latexin)
- EDEM1 (ER degradation enhancing alpha-mannosidase like protein 1)
- CLDN10 (claudin 10)
- MAN2A1 (mannosidase alpha class 2A member 1)
- IGF1R (insulin like growth factor 1 receptor)
- CST1 (cystatin SN)
- FOSB (FosB proto-oncogene, AP-1 transcription factor subunit)
- STK39 (serine/threonine kinase 39)
- EGR1 (early growth response 1)
- CEACAM6 (CEA cell adhesion molecule 6)
- SQSTM1 (sequestosome 1)
- PLAU (plasminogen activator, urokinase)
- CST4 (cystatin S)
- ELK3 (ETS transcription factor ELK3)
- SMAD3 (SMAD family member 3)
- NR1D2 (nuclear receptor subfamily 1 group D member 2)
- LEF1 (lymphoid enhancer binding factor 1)
- CYP24A1 (cytochrome P450 family 24 subfamily A member 1)
- VNN1 (vanin 1)
- CDH11 (cadherin 11)
- DNAJC6 (DnaJ heat shock protein family (Hsp40) member C6)
- RFX5 (regulatory factor X5)
- DUSP5 (dual specificity phosphatase 5)
- MAFF (MAF bZIP transcription factor F)
- IRS1 (insulin receptor substrate 1)
- TGFBR2 (transforming growth factor beta receptor 2)
- TNFAIP2 (TNF alpha induced protein 2)
- SERPINB1 (serpin family B member 1)
- VAT1 (vesicle amine transport 1)
- GABRP (gamma-aminobutyric acid type A receptor subunit pi)
- CCN1 (cellular communication network factor 1)
- CCN2 (cellular communication network factor 2)
- ABCC3 (ATP binding cassette subfamily C member 3)
- CPD (carboxypeptidase D)
- HS3ST1 (heparan sulfate-glucosamine 3-sulfotransferase 1)
- DUSP6 (dual specificity phosphatase 6)
- SHROOM2 (shroom family member 2)
- SGCB (sarcoglycan beta)
- VCL (vinculin)

Down-regulated or lower (60):
ADI1, BIRC5, CCN3, CCNA2, CDC20, CDC25A, CDC25B, CDC6, CEBPA, CFB, CHEK2, CLU, CRYBG1, CYCS, DBF4, DBI, DCK, DDIT4, DHCR7, EBP, EPB41L4B, EZH2, FDFT1, FEN1, FOXM1,
GALNT3, GGCT, GINS1, H2AX, HMGB2, HMGCS1, HMGN3, HMOX1, IDI1, IGFBP6, IMPA2, JCHAIN, LSM5, MB, MED21, MELK, MSMO1, PCLAF, PHGDH, PLK1, PRC1, PTGER4, PTPRK, RAD23B, RAD51C,
RRM2, SLC16A1, SLC5A6, SOX11, TMEM97, TOP2A, TSPYL5, UBE2C, UBE2S, UGDH
